Organism: Homo sapiens
Source: Enrichr library LINCS L1000 Chem Pert
Set type: genes differentially expressed after treatment with a drug or compound
Resource: https://clue.io/

Up-regulated or higher (63):
CREBBP, CNKSR1, ADA, DENR, TJP1, SMYD3, DTL, ATOSB, RASGRF1, ADH5, COL4A3, KLF3-AS1, HLTF, KDM4C, CAPZA2, DPM2, BTF3P11, CCHCR1, CGREF1, ARFIP1, VPS26C, ATG9A, ARID5B, ADRA1A, ACAA2,
DPT, CYTH1, NOL3, CELF3, SHTN1, RRN3, CCDC144A, ETV2, PRKCI, CPNE3, LGI1, APBA1, BMAL1, ATF5, AURKA, CREB3L1, TIPARP, EXO5, AP1M2, IGFBP1, IL21R, GNAT1, TRIM13, ADRA2B, PLS1,
ATP6V0E1, EIF3A, KBTBD11, GTF2F1, IL16, ASB4, ETF1, HAUS5, KIF1B, BTBD2, ADRA2A, H2BC8, COL1A2

Down-regulated or lower (59):
ACRV1, ADCK2, ADCY2, AGPAT4, AKIRIN2-AS1, AKR1A1, AKT1, ALOX12, ALX3, ARHGAP35, ATP5MJ, BABAM2, BCL2, CALY, CARMIL1, CD7, CDKN2D, CHD7, CIAO3, CLPTM1, CPNE6, DR1, EED, EIF4EBP1, ELF5,
EPB41L1, FOLH1, FOXG1, GNPDA1, GPRASP3, GYG2, HAL, IL6ST, IQCH, KCNS3, MVB12B, NPC1, NPR2, NRIP3, PAFAH1B3, PLEKHH3, PLXNA1, PPID, PROS1, PRX, PTPN13, RFPL2, RRP1B, SH3BP5, SIKE1,
SLC3A2, SPINK2, SRC, SSTR3, TGFBR2, TMEM50A, USP6NL, ZFAND5, ZMIZ1

Gene list: CPC016 A549 24H-beclomethasone dipropionate-10.0
